Organism: Homo sapiens
Source: Harmonizome dataset LINCS L1000 CMAP Chemical Perturbation Consensus Signatures
Set type: small molecule perturbation
Association: gene-small molecule associations by differential expression of gene following small molecule perturbation
Measurement: gene expression by L1000 assay

Increased expression (327):
TNIK, ZKSCAN3, HLA-DOA, SHTN1, ALDH7A1, TUBA1C, TEX15, EEF1D, TUBA1B, PRC1, FGF23, NUSAP1, LRP6, CASP10, KAT6B, WHRN, RPL8, PMFBP1, DRC9, SUV39H1, PRPF40A, ADAM19, GSTM4, MT2A, AXIN1,
SOX11, NCF4, RASA3, PDZRN3, PAPSS1, KCTD14, ZNF710, HEATR6, SLC37A4, PDK3, PLAT, STK26, RPL28, TAF1, UGT8, TUBBP5, TRIM66, EFR3B, VPS39, WWTR1, SEMA6D, RPS14, DYNLT3, SAA4, PPP1R10,
WASHC4, RPS5, DUSP22, AMOT, ADRB2, PRRG1, CCNT1, ARMC9, SHROOM2, PEX2, ANKRD17, CTNND1, OTUB1, WLS, CRISP1, COL11A2, ATG16L1, HS3ST1, SLC24A3, GPX5, MINDY1, FGFR2, IRX5, STAT5B, UBA6,
LRRC17, CDCA4, NFKB2, BCL7B, CAPN6, ZCCHC4, SSX2IP, SELPLG, MAPKAPK2, KLHL28, LOC100130331, CERS4, HERC6, CNNM3, EXTL2, ISOC1, NCF1C, DLG3, RARRES2, FN3KRP, TAF4B, MAST4, PMP22, VPS11, SINHCAF,
PCDHGA10, THTPA, AGFG1, RPL13, DHDDS, NELL1, FRMD4A, GH2, DDB2, RAF1, CST3, TNFSF4, TBC1D9, PHKA2, TRANK1, MAP3K19, PAXBP1, SH3TC2, SUMO4, HDC, TAAR2, DGKD, SETBP1, APBB2, USP8,
DMBT1, ALOX5, PNMA8A, PIGC, ANXA2, ARID3B, CD22, PAIP2B, SLC5A7, ABTB2, MAD1L1, AMPD1, TEAD1, RAC2, USP13, CXCR6, ZDHHC17, RPS3, FCER2, GOLGA6A, TRAPPC2L, TFB1M, RALGPS2, VPREB3, LRIG2,
FXYD6, CUEDC1, FAM193B, NDST4, EPN2, KXD1, PCGF2, ADGRG2, EPB41L5, TBCD, FARP2, IFITM3, NPLOC4, TXNIP, LIN7A, ABHD6, TGFA, PRUNE1, MKRN3, DDX24, COL4A3, SERPINA3, COLGALT2, AASS, MEIS2,
TRMT112, RAPSN, NPY1R, SSX3, PPFIBP1, TRPC1, NOS2, PACC1, COG4, TTC22, FAM184A, ANG, MOB1A, DCAF13, SERPINA1, MARCHF1, ARHGAP24, CSNK1A1, CLDN17, NINL, RNF19B, SAV1, NR0B1, METTL25B, EOLA2-DT,
RAP2C, RRH, TAS2R14, SLF2, PPP1R1A, SLCO1A2, NAXD, ENPEP, CPED1, CAST, RNF19A, CTNNBIP1, ARFIP1, HSPA4L, UTP3, NT5DC3, FMO1, KIF3A, PAX6, GNL2, JAM3, MGP, SLC27A6, ICAM2, STARD13,
SUCO, SYT11, GRB14, MS4A5, MKS1, FCER1G, EMILIN2, TBX6, NRBP1, HLA-DOB, GRP, KCNC3, PKDREJ, MORC4, FMO2, SAP30BP, TRAFD1, MED14, RPL19, DEFA5, DET1, NR2F2, TARDBP, NCAPH2, ARAP1,
KDM6A, TEX14, KDM5A, WNT16, ZNF609, ZNF334, GNB5, MAGEB2, RPL13A, PRKAA2, RPAP1, ZBTB20, P2RY13, TNS2, RFPL2, CCDC7, DHRS1, FLI1, HMGB2, TTC17, L1TD1, WDR59, CTAGE9, CLMN, GFPT2,
IDH3B, DNAJC1, RAB11FIP5, SOCS1, LRRFIP2, RBM12B, RPRM, WDFY3, KLK12, EPS15L1, GDI1, POP1, COL11A1, CRTAC1, FXYD3, TRIM38, OSBPL10, C2, NEK11, ANKRD6, RHOB, ITGA2, CCZ1B, PDZK1, ANXA13,
TCTN1, UBE2N, LTBP1, BBX, HS3ST3A1, SERPINB4, LGI2, MFF, SYNGR2, CROCCP3, TSPO, EML4, NASP, GJA1, MAGEC1, CHD7, RPL34, MAPK10, KANSL3, NPY5R, ABI3BP, LRRC20, CD300C, PPP1R9A, CCL15,
CLEC16A, RABGAP1L

Decreased expression (363):
TNFRSF21, CEP57, BRCA1, TICAM1, DUSP14, GLI2, MYCNOS, MAP7, JTB, FUT3, MYCN, FUT6, CPT1A, OCM2, ARPP21, FOXE1, GREM2, PSMD4, TRIM58, PRKCH, CD2AP, STAT1, CLDN14, FOXN1, HSPB7,
RUNX3, ACTR8, TRPM1, GNAT3, TLX2, GUCA1A, SLC17A5, PAFAH2, DEDD, LSM5, GPR68, CDH13, PSMB8, EPHB6, GPR37L1, XPA, MSI1, PNPO, ABCD2, PKP3, MYO7B, TMEM204, KCNK7, IL23A, DHRS7,
PLPPR4, TLE4, B4GALT1, ZBTB7C, CELA3B, GLUD1, CD8B, ITGAE, SDCBP, DBH, TSHR, KCNG2, SYNCRIP, IKZF1, P2RX5, SUPT3H, LIMS2, NEUROG3, ZNF764, SIGIRR, IRAK4, AKAP5, DLD, ADCY3, PRKAG2,
TRMT44, ALDH5A1, GALR2, DNAJC2, GCGR, ZAP70, AANAT, INPP5J, UBXN6, BTF3P11, CYP3A43, SORBS3, HIRA, DDX6, RAB11FIP1, CCDC106, ITFG1, KRT9, ADM, CRK, PIN1P1, SCN3B, STC2, ENTREP3, GPR39,
TBX1, KRTAP5-9, RTCA, CDR1, HBQ1, FBXO9, PRKAR2A, NFATC2IP, CHFR, GABRR1, ARFGEF2, LRRN3, PRKN, BEX3, CD248, OR7A17, KATNB1, MLNR, NRXN2, WBP4, HRH3, VPS35, ELN, TG, MRPL3,
PDCD2, STRAP, IL6R, RASA4, IMPG1, DOT1L, H1-5, RIMS1, CARM1, MGAT4C, RAB9BP1, QTRT1, CTNNA2, CLDN7, H1-3, SYT5, CCDC90B, PRSS50, WNT7A, FOLR3, CXCL5, RFK, CELF3, DIRAS2, DTX3,
STAU1, KRT8, BCL2, GRIA4, VHL, SV2A, SLC22A4, HTR4, RAVER2, SLC35E1, ALCAM, CLEC4M, GCG, PRKAA1, METTL9, CNGB1, SLA, AKAP8L, TWF1, BMAL1, IKBKE, NSG2, MAPK1, RAB11FIP2, GREM1,
MPPED2, RAG2, CBLC, ZNF749, FBXO4, TAP1, AIMP2, MYT1L, KCNAB2, B4GALT4, LRP5L, PCDHB8, TESPA1, RHD, OR7A10, PODNL1, TAX1BP3, ADAM9, TARBP1, GAPVD1, COLEC11, ASB8, GRAP, RIT1, WNT5A,
PPA1, CD247, SCNM1, ERG, KDM4A, CCNA2, JAKMIP2, SMNDC1, DOC2A, OSBP2, PTK2B, H2BC17, NDUFA5, PHF24, PRSS22, KLF7, FOCAD, ARVCF, AKAP7, SIRT3, ZNF205-AS1, GPR173, RNF121, SLC6A9, SLC9A7,
IL32, BAG1, MGMT, RFPL1S, ATP5PB, BBOF1, CYP2R1, VENTX, XIAP, GPR176, RIMBP2, NFATC4, NMNAT2, EFCC1, ALLC, CPA1, GBA1LP, ZNF512B, SHOX, DLX5, EIF2D, PHACTR1, GLA, TBX3, ANKRD12,
ADCY10, GOLT1B, KMT5A, ZNF83, MAPRE3, PAQR5, RAD23B, STMN2, TBXA2R, MMP17, P4HTM, RUNDC3A, H4C1, FOXL1, DENND1B, MTMR10, MTMR2, OCA2, RNF2, DOCK10, PNMA1, SPTBN4, GPR6, DCTN2, GPR88,
ZNF550, MSL3, TARS2, GOT2, XPOT, PFDN6, CHIT1, PDPK1, PLSCR1, YTHDF1, CDIPT, UNC45A, CPNE1, GRK3, ANTXR1, C1orf116, ZNF8, ADAMTS20, SIGLEC8, TSPAN7, SH2D3C, MYH13, EPHA7, PNLIPRP1, STX18,
CEP63, DMTN, OPRK1, VPS41, ST14, DUS4L, ARID3A, OR3A1, SIT1, PLEKHM2, KDM8, TUFM, H2BC11, HEXB, ATXN3, DNASE2B, ITGA8, BMP7, NAGPA, DNASE1, DYRK3, LSG1, AMIGO2, IFRD2, ABCG1,
OR2W1, MSH3, TRAF3, SERGEF, GS1-600G8.3, TMEM161A, TACC1, RNF170, ATP9A, ENG, JPH3, TREM1, WFDC1, GABRA2, B4GALNT1, UQCRC2, TARBP2, PHACTR4, VAV3, PAGE1, HROB, OXT, BTN3A2, GALK1, LZTS1,
GPR135, EEF1A2, B9D2, ADNP, CREBZF, MMD, ALG8, NAGLU, RSRC1, TACO1, UAP1L1, NSD3, MFSD12

Set: debrisoquin
